Organism: Homo sapiens
Source: Enrichr library Sciplex Drug Perturbation Signatures 2025
Set type: genes differentially expressed after treatment with a drug or compound
Resource: https://jaspar.elixir.no/

Up-regulated or higher (500):
TNFRSF21, HERPUD2, PATJ, CAMK2D, SMARCA1, TRMT2B, PDE8A, GPATCH8, DTNB, PIAS1, FHL2, MON2, FAM135A, GPX2, RIN2, SLC9A7, AFTPH, VPS13A, TARS1, FAM107B, DCDC1, YWHAG, UBAP1, OGDH, PGM2L1,
MTHFD2, MYO6, GPCPD1, CNNM1, WDR59, NCOA1, VPS54, CDC42SE2, MAPK8, NBAS, FCGBP, RUNDC1, CDKL5, DDIT3, TCP11L2, BHLHE40, CLU, RDH10, FRMD3, ITGB5, PPP1R21, PLPP1, ANK3, FAT1, MAPKAP1,
SRSF4, SEMA4B, NEK7, FRY, MAPK1, NUDCD3, RC3H2, TACC1, AKR1B1, YARS1, FGL1, FLOT2, LMNA, UNC13A, TAOK3, ATXN7L1, ZSWIM5, DOCK4, ARHGAP18, C1D, ATP1B1, SCAF1, FNBP1L, ABCC4, SERINC5,
WWP1, KYAT1, SEC31A, MGLL, BCL2L1, FBXW7, TJP1, HMOX1, CYSTM1, ABCC3, USF3, TACC2, TM4SF20, ITGB4, C2CD3, CHGB, WAC, GLS2, ETFA, PKN1, TRIM56, NUFIP2, LMCD1, HSD17B14, STK40,
KDM7A, MAST2, DNAAF9, CSAD, USP53, CHIC1, NQO1, CEACAM1, MAP3K14, TADA2A, PDPR, CLIP2, ADCY9, GOLM1, LIMCH1, SLA2, MDM2, ZBTB1, N4BP2L2, PSME4, ARID1B, TNRC6B, SLC20A1, PDXK, ERC2,
RHOBTB3, PTGR1, NPAS2, DIPK1A, TNPO1, METTL16, SYT1, TBC1D8, ITPR2, CACNA1D, FOXP1, LIMA1, SQSTM1, LTBR, SPIRE1, KCNT2, TIPARP, EPHX1, HIP1, ITGAV, KIAA0319, PDIA6, ZFAND5, PLSCR4, EGR1,
ETV6, PDS5A, VASP, ACYP2, UGDH, HNF4G, NAA38, VPS8, NT5C2, PACS1, NFE2L2, UTP6, TNKS, SCD, GDA, WRN, TBC1D5, ZKSCAN1, FOXN2, CLINT1, TAB2, ARHGEF28, MPZL1, BMPR1A, NOVA1,
PAQR5, APP, TAF15, ANXA13, MARK3, CALD1, TMTC2, DAPK1, NR1D2, PITPNA, PTPN12, CCNY, CTTNBP2NL, BCAS1, SEL1L3, ARHGEF12, SYMPK, DNPEP, VSIG10, TPD52L1, TAF2, BBS4, FANCC, RBBP4, SEC11A,
OPHN1, PRPSAP2, SH3KBP1, HERC4, COA1, MFSD11, CAND1, FGD6, OPA3, NUMB, ANKRD30A, FAM114A1, PCDHB16, NCKAP1, SPG21, SAMD8, SERPINE1, PAIP2, RNF213, GALM, DUSP5, HIF1A, DAZAP2, CNTNAP3, TLK1,
RAB5A, SMAD3, QKI, RORA, CRADD, TFPI, SKIL, ADGRE5, RHPN2, NF1, LPP, PLCB1, TPCN1, BMERB1, LITAF, RIOK3, LRRFIP1, PLA2G4A, SLC35F5, FMNL2, LDHB, NCOA6, NDUFAF6, SMIM14, EHBP1,
GRAMD1B, STAT3, ANKRD17, RPS6KA3, PSAT1, LMF1, KTN1, NEDD4, RHOF, BRAF, RAB7A, ARHGAP5, TGIF1, ETF1, ULK1, STIM2, TENT2, ACER3, FBXL20, CP, APBB2, ABL2, KDM5B, UBE2O, CASK,
TOM1L2, SKIC3, CNTNAP3B, MLLT3, PLOD2, ARL15, RAPH1, ACACA, D2HGDH, PHF14, MTHFD1L, ERRFI1, SLC2A13, CAPN2, NRG1, ZNF277, PCMTD1, NR4A2, BICDL1, SYNJ2, GRB14, ABCC2, CPLANE1, FUBP3, KIAA1549,
BRD10, LGALS3BP, ECHDC2, ITGA6, PON2, XIAP, PDK4, ELOF1, TM4SF18, IDI1, SEMA3A, HNRNPM, NAPEPLD, COG5, SELENOI, ENOSF1, USP15, PNPLA6, GOLGB1, CAMKMT, ADAM9, FNBP1, MYO1D, SFSWAP, L3HYPDH,
FAM222B, SKP1, EGFR, SESTD1, AGO3, CTTN, JUP, HIVEP1, PRKD2, SLC7A11, UBE2H, ERCC1, MPST, SH3PXD2A, ALG13, UBE3A, PKP4, SYAP1, STK39, BCAS3, JAKMIP3, COL4A3, PTPN9, SMAD6, CDC42EP4,
GPRC5A, NEBL, DNMBP, SOX4, ARHGAP26, TGOLN2, PROCR, PM20D1, ANKRD28, PPP2R5E, ZFP36L2, LYST, DST, SESN2, SPPL2A, CNTN1, CSTPP1, LRMDA, BCL6, ABCC1, PLCXD3, EFNA5, EPRS1, PPP2R2C, MEF2D,
ANKRD27, HEATR5A, IGSF1, MBNL1, SLC38A1, VPS13C, MAML3, UBE2D2, ATOSA, ANKLE2, PTK2, RBM39, TOP2B, THSD7A, ZSWIM7, AKR1C1, TANC2, PRTG, UTRN, SRPK2, ANKIB1, LTAP1, KLF6, FBXO11, SMOC1,
SOS1, STT3B, LDAH, TBC1D32, PLAAT3, SUPT6H, PELI1, CARS1, MPV17, UGGT2, MAGI2, ARF4, NR4A3, SEMA3C, FOSB, SETBP1, SHLD2, RPS11, LAMB1, SLC4A7, ANO5, TNFSF15, REPS1, TBL1X, COL5A2,
SH3PXD2B, RRP12, GATAD2B, MKLN1, HDAC8, TNS3, UBE3C, LRRC28, SGMS1, ITFG2, ZNF827, MYADM, AMIGO2, KANK1, TXNRD1, LRP10, LGR4, MAU2, NBR1, DHRS3, FN1, SYTL2, DSCAM, RICTOR, CLDN1,
GTF2B, FOSL1, UIMC1, ENSA, BMPR1B, NOSTRIN, NPLOC4, ZMIZ1, RPS6KB1, RNF145, MACROD2, SIRT2, RPS8, WDFY3, CSNK1D, YWHAZ, MRPL48, TESC, NTN4, RNF24, HECTD4, PIBF1, SLC49A4, PARM1, MYOF,
ATF7IP2, EPB41L5, ITGA3, RNF130, CTNNA1, CDYL, ZNF609, CA5B, VGLL4, RSRC2, LOC102724023, GIPC1, ZNF638, KDM6A, NECTIN2, TRIO, CYP24A1, CDK19, FHIT, CLIC4, LINGO2, ESYT2, CFDP1, ERP44, ZNF207

Down-regulated or lower (499):
CEP128, SNRPB, RALY, PPP6R3, STX8, GRK3, MAP2K1, TCF12, BRIP1, PUM1, DIP2B, VAV2, RAB3GAP2, THSD4, HADHA, WNK1, NUP214, ATAD2, RPL13A, SINHCAF, CDC123, B4GALT4, AGR2, TELO2, RNF43,
PCGF5, SSH2, MAPK1IP1L, KPNA6, RBM14-RBM4, ABTB3, KRT8, UCK2, PTMA, COX8A, AKR1C3, UBR4, CAPRIN1, MBD5, NPM1, DOCK10, RNASE3, PMEPA1, FANCI, TMSB10, KMT2C, SBNO1, AK1, YIPF5, PDE3A,
GLG1, HP1BP3, RRM2, MIS18BP1, BICC1, RCC1, B4GALT5, KDM2A, TOMM20, SND1, TMEM245, LAPTM4B, IL13RA1, MCM8, GAPDH, COPE, LUC7L3, AKR1C2, CELF1, TEAD1, SRPK1, RPS24, VIM, ZNF367, CPLX2,
ALDH3B1, TUBB4B, ARHGAP11B, RPL28, AKR1B10, BTN3A3, VDAC2, VEZT, MCU, NUP210, PTPRS, RBM33, PTPRG, SEPTIN9, PKM, ENO1, FILIP1, ASPM, UBTF, STK32B, HSPD1, VMP1, TOMM70, HIPK2, YWHAQ,
ILRUN, CPSF3, MTUS1, ARHGAP21, GSR, IMMP2L, DLG1, RPS6, KANSL1, VPS72, PRKDC, MAP7, SLPI, ANXA1, ALDH3A1, RPL35, CLIP1, MAGT1, SBF2, MRPL13, MYO9B, BABAM2, UBE2N, ZNF331, ACBD5,
TPI1, YIF1B, LPAR1, PCCA, EXO1, DENND5B, EGLN1, KDM3B, CREBBP, CPEB2, TM4SF1, FAM120A, DNAJC5, DIAPH3, MED13, RPS19, SPTBN1, NCOA3, REV1, ADGRG6, PCYOX1, PEX14, RAD9A, PAPPA, FBXO17,
SSR2, AP2S1, SOCS4, GANAB, ZFR, SIL1, BRI3BP, POFUT3, PLD5, TBCD, BRCA1, CANX, ANXA2, IGF2BP2, HACD3, TKT, SFPQ, BSG, ROCK2, RAPGEF1, USP7, BRD7, CMIP, PSD3, CUX1,
DHDDS, TFCP2, COL4A5, SHANK2, DUSP16, MELK, PLEC, GMDS, CALR, ATRAID, AHNAK, SPIDR, PIKFYVE, MYO10, ACBD3, SEC24D, MPG, GPHN, LRP8, PRRC2C, RAB10, DYNC1H1, LARP1, RC3H1, SRC,
DIAPH1, MAP3K20, MBTD1, PDLIM5, ARSL, GPR39, SEPTIN6, RPS7, AKAP13, KRT7, UBXN4, CDC42BPA, MSH3, CEACAM6, NTRK3, AOPEP, SLC4A4, PUM2, SLC35F3, SCN8A, TRIM16, RPS16, ELP4, EEF2K, RPS29,
ARHGAP35, MORC4, TAMM41, WDHD1, RRP1B, KIAA1958, PARPBP, ATXN2, PDE10A, SUMO2, CDC27, RPL7A, NUP98, TIMELESS, UBA52, LAMP1, MYO1E, ZNRF3, UBE2R2, HEATR1, SMIM44, EREG, NBDY, CYFIP1, BAZ1B,
CENPP, RPL32, FBXW11, VPS50, PRR11, RTN3, PRRC2B, PICALM, PHB2, GNPDA1, GPATCH2, RPS9, DERA, ANXA4, THRB, ZMYM2, ASAP1, UBN2, REV3L, DTL, FTL, HNRNPC, POLA1, RRBP1, MUC5AC,
PDZD8, VRK1, THADA, MYH9, ASXL2, NFAT5, TUT4, S100A11, EVA1C, NAP1L1, TUBB, PRKCA, SMCHD1, XPO1, KIF18B, CENPK, VRK2, DENND4C, RPL8, MYBL2, HIBCH, CCT4, MGST1, RERE, UNK,
NCOA2, MEF2A, ROBO1, GOLGA4, GIGYF2, RARS1, KHDRBS1, PA2G4, STK24, KIF11, ERC1, AGAP1, PUS7, EIF4G1, ANAPC7, NARS2, BRCA2, SNAP25, RPL23A, CLASP2, UBAP2L, NIPSNAP1, ANP32A, ZRANB3, CUL1,
MAPKAPK2, COP1, DNM1, WWC1, EIF2AK2, KMT2A, HM13, TTC28, EML4, CENPF, DTYMK, RPS2, LMBR1, FAF1, PHIP, RHOBTB1, PRC1, SGCD, HDLBP, TOP2A, BICRAL, PPCDC, TUBD1, LYN, MPHOSPH9,
RPL19, HACD2, ABL1, SLC71A2, PRR12, BIRC6, SUCLG2, TNIP1, MTDH, CCDC88A, PRKCE, ATP2A2, BMS1, PLCB4, GMCL1, COX6B1, ALDH3A2, FBXL5, IGFBP3, PTPRJ, CAPNS1, SIK3, LOC112694756, NRCAM, AHCTF1,
TSR1, B4GALT1, HSP90B1, RASAL2, PPP5C, TMCC1, RPLP1, JMJD1C, SLC22A3, RFX7, ACLY, TFAP2A, IFT81, KIF13A, RFWD3, HNRNPU, DPY19L1, PDE4D, GRAMD1A, UTP20, POTEF, NONO, FBL, USP34, MED13L,
PDE4B, KMT2E, COMMD10, ULK4, CYBA, IPO9, MCM10, STAU2, PTGES2, WWTR1, MLEC, OAZ1, MTCL1, SMARCC1, CA12, ZEB1, COPS3, SIPA1L3, DCAF1, CCDC138, COTL1, TSPAN14, COX5A, TM4SF4, RAD51B,
GCNT2, EXOC4, PARK7, RPL27A, ACTN1, KRT18, SMAD2, RBFOX2, THOC2, GLIS3, GCLC, GDI2, EPB41L1, POLE, NSRP1, SUZ12, CLTC, OLA1, DPP8, TPM2, PDIA4, PAK4, ZCCHC7, PPIB, PFN1,
NHP2, IQGAP1, ACTN4, SLC7A7, MKNK2, KYNU, KARS1, ATAD5, PRPF40A, RASSF3, SYNCRIP, RPS5, FAM219A, FLNB, KRT81, FAM168A, MKI67, PHGDH, DOCK5, STIL, HSP90AA1, TUBA1B, MTCL2, NEDD4L, TRPM7,
P4HB, EXT1, RPL37A, ALDH1A1, ATRX, SUSD6, TASOR2, GPATCH4, IGFBP4, POGZ, STXBP4, KNL1, TNFAIP8, FOXK1, EPS8, RPS3, MGST3, FARP1, LDHA, RPLP2, SH3D19, SLC45A4, PBX1, HJURP

Set: A549 TAZEMETOSTAT 10NM 72H
